Organism: Rattus norvegicus
Source: Enrichr library DrugMatrix
Set type: genes differentially expressed in rat or human cells and tissues after a compound
Resource: https://ntp.niehs.nih.gov/drugmatrix/

Up-regulated or higher (306):
Dnase1l3, Chmp5, Grhpr, Rpl39, Hpn, Sephs2, Cdh17, Osbpl9, Fbp1, Slc10a1, Adtrp, Rnase4, Minpp1, F5, Klkb1, Rps20, Ube2g2, Cnn3, Rps6, RGD1564906, Pbld1, Osgin1, Cdo1, Tbca, Hspa8,
Rpl21, Rps8, Cd302, Erlin1, Sorbs1, Mtarc2, Eif3g, Ppm1a, Ahcy, Cyp3a23-3a1, Prdx1, Dlc1, Fetub, Nrbp2, Tor1aip1, Dnaja2, Cpn1, Baat, Pabir1, Gjb1, Nipsnap3a, Hsd3b7, Slc37a4, Sdf4, Lcat,
Unc5a, Fads1, Gne, Acadvl, Fgb, Hmgcs1, Bsg, Dpys, Hsd17b2, Cp, Itih3, Eef2, Slc25a30, Slco2b1, Cyb5a, Nipsnap1, Sparc, Serpina3n, Net1, Abhd14b, Nlgn2, Sdf2l1, Usp18, Tnf, Pcsk6,
Lrp1, Hp, Ece1, Nr1h3, Nherf1, Ndufb11, Rdh16, Tor1a, Pigr, Mat1a, Serpina11, Rps10, Itih4, Sdc2, Cstb, Bach1, Sc5d, Hhex, Hprt1, Aldh3a2, Sod1, Helz2, Isca2, Ranbp9, Cela1,
Kiaa1755, Vdac2, Rida, Scp2, Cyp1a2, Tmem11, Cbs, Zfp36l1, Vtn, Cth, Cyp2c6, Wbp2, Gadd45a, Polg2, Proc, Ppif, Serpind1, Nme1, C9, Abcb11, Stmp1, Eif4a1, Ciao2a, Acadl, Slc6a13,
Ppm1b, Rpl10, Cdc50a, Hexa, Vps29, Slc27a2, Fabp7, Fth1, Abat, Prodh1, Hdip1, Stat3, Apoa5, C4bpa, Rpl32, Ctsl, Rab29, Kat2b, Ube2b, Apoa1, Cmbl, Fabp1, Asgr2, Gsta3, Cox7b,
Upb1, Srrm2, Sult2a1, Cyp4f6, Cyp51, Vegfa, Lrpprc, Rad23b, RGD1565157, Pnpla2, Id3, Asgr1, Foxa2, C4bpb, Serpina3m, Pdia3, Tm4sf4, UGT1A6, Lamp1, Tm9sf2, HSD3B, Smpdl3a, Furin, Srsf5, Cfi,
Orm1, Psmd2, Enpp2, C3, Acox1, Igfbp2, Selenop, Acaa2, Pttg1ip, Serpina10, Scarb1, Anapc11, Prkd3, Cand1, H1f0, Pemt, Pfkfb1, Srd5a1, Slc22a7, Gdf15, Nit1, Kmo, Amacr, Map2k5, Tmem150a,
Psme4, Cpb2, Apoe, Apoc1, Alb, Rnf130, Mrpl17, Psma2, Ubqln1, Atp5mc3, Rbm8a, Dcxr, Plg, Itpr3, Nedd4, Ivd, Btf3, Sds, Tst, Rpl6, Tpt1, Aox1, Abcc6, Apoa2, Coa5,
Lyve1, Luc7l2, Serp1, Usf2, Cpt1a, Cox7a2l, Rraga, Cltc, Mdh2, Uox, Aifm1, Rnd2, Psme1, Dpyd, Tars1, Apcs, Fmo5, Spp2, Nubp1, Pah, Ehhadh, Pkp2, Eef1b2, RGD1565889, Gpat4,
Emc3, Hadh, Fh, Anpep, Alad, Cideb, Plbd2, Cyp2e1, Cyp2a2, Acsl4, Adra2b, Ak3, Mvk, Psmb3, Ammecr1l, Afg3l2, Slpi, Fcgrt, Ndufs2, Ypel3, Col18a1, Hao2, Acadm, Rcl1, Isyna1,
Acaa1b, Cyp2c22, Lgals8, Slc38a3, Hadhb, Psmd3, Ang, F10, Sar1b, Retreg1, Swi5, Abcc2, LOC679725, Slc2a2, Wbp1l, Pigu, Fads2, Dnajc3, Cdv3l1, Lipc, Fmo1, Pts, Nfe2l2, Cebpa, Lamtor1,
Plekhb1, Adi1, Rpl23, Ung, Serping1, Azgp1

Down-regulated or lower (294):
Aadac, Acad8, Acly, Acox2, Adamts1, Adh1c, Adipor2, Adora3, Akap4, Akr1d1, Akr7a3, Alas2, Ankrd13c, Araf, Arap1, Arhgef19, Arl8b, Atp5f1a, Atp5f1d, Atp5mc1, Atp5mf, Atp5pb, Atp5po, Avpr1a, Banf1,
Bckdhb, Bkgd, Bmal1, Bola1, C1galt1c1, C1qa, C1qbp, C1qc, Ca3, Capn15, Ccl6, Cd74, Ces1c, Ces1e, CES5, Chkb, Chst10, Churc1, Cisd3, Cldn3, Clns1a, Clpx, Cnot10, Comt, Cope,
Cops9, Cox18, Creg1, Creld2, Crem, Crot, Csad, Ctnnbl1, Cxcl12, Cxcl9, Cyp2c11, Cyp2f4, Cyp3a18, Cyp7a1, Dapk1, Ddc, Decr1, Degs1, Depp1, Dgat2, Dhrs11, Diaph1, Dnajc15, Dnpep, Dohh,
Dstn, Echs1, Ei24, Eif5, Emc10, Ephx1, Ephx2, Ethe1, Fasn, Fbxo7, Fcna, Fdft1, Fem1b, Fkbp11, Flna, Ftcd, Fyttd1, G0s2, G6pc1, Gabarap, Gamt, Gbe1, Gc, Gchfr, Gck,
Gda, Ghdc, Gk, Glod5, Gmfg, Gnmt, Gsta2, Gstm1, Gstt3, Guk1, Hacd2, Havcr1, Hmgn1, Hrg, Hsd17b6, Hspa5, Hspb8, Hspe1, Ibsp, Icam1, Inhbe, Insig2, Itpa, Kank1, Kcna2,
Kctd6, Khk, Klc4, Pnp, Kynu, Lamtor2, Ldha, Ldhal1, Ldhd, Lhpp, Lias, Lman1, LOC120101643, LOC364802, Lsm5, Ltap1, Me1, Mgat3, Mgmt, Mgst1, Micos10, Mif, Mpnd, Mrpl15, Mrpl28,
Mrpl9, Mrps12, Mrps16, Mrps23, Mrps33, Mrps35, Mrps5, Mrps7, Msmo1, Msrb1, Mtarc1, Nars2, Naxd, Naxe, Ndufb10, Ndufb8, Ndufv2, Nedd8, Nfib, Nme2, Npc2, Nptxr, Nr1h4, Nrep, Nsdhl,
Ntmt1, Nupr1, Ostf1, Otc, P4hb, Papolb, Parp16, Pck1, Pdcd6ip, Pdia4, Pdlim1, Pecr, Perp, Pfdn1, Pfdn5, Pgam1, Pgap6, Pgk1, Pitpnb, Pklr, Plin3, Pmpca, Pmvk, Pnrc1, Pon1,
Pop5, Popdc2, Ppa1, Ppp1r3c, Ppp4r1, Prdx4, Prelid1, Prodh2, Prpsap2, Psma5, Psmc2, Ptgr1, Pxmp2, Ran, Rarres2, Rbis, Rbp1, Rcbtb2, Retsat, Rexo2, Rfc1, RGD1309362, RGD1563521, Rnaset2, Rnf181,
Rpl10a, Rpl12, Rps11, Rps17, Rps19, RT1-Da, RT1-DMb, S100a16, Samm50, Sccpdh, Sdhb, Selenow, Sert1, Shmt2, Slc25a25, Slc39a4, Smpd1, Snrpel1, Sod2, Sorbs2, Spc24, Ssr3, Ssx2ip, St3gal6, Stac3,
Stard10, Stmn1, Stradb, Sub1, Sult1a1, SULT1C1, Sult1e1, Tacr1, Tagln2, Tbce, Tcp1, Tent2, Tfrc, Tgoln2, Thap3, Tmed10, Tmed7, Tmed9, Tmem147, Tmem176a, Tmem205, Tmem53, Tob2, Tpd52l2, Trim28,
Tsc22d1, Tsku, Ttc1, Ttc13, Tubb4b, Txn1, Tyrobp, Ubl4a, Ugp2, Ugt2b15, Uqcc2, Uqcrh, Urod, Use1, Usp3, Vkorc1, Vps51, Vrk3, Wfdc2

Gene list: Pemoline-70 mg/kg in CMC-Rat-Liver-1d
